Gene set: CPC001 VCAP 6H-fk 888-10.0
Species: Homo sapiens
Database: Enrichr library LINCS L1000 Chem Pert
Set type: genes differentially expressed after treatment with a drug or compound
Resource: https://clue.io/

Up-regulated or higher (38):
ABL1, CDC20, CLPX, SLC22A1, SPN, CFAP45, NAXD, ASRGL1, RIMS2, ACTG1, C5, ERC2, SIKE1, ARHGAP28, ADH5, CIZ1, DNAJC9, BUB1, CLCNKB, CLTA, SLC3A2, SSTR3, CA12, CDHR1, GNB5,
CLCN7, HRH3, ERLIN1, AMACR, CDK2, NQO2, DSG2, PLXNA1, CHRDL1, RFX1, CBFA2T2, MNAT1, NOTCH1

Down-regulated or lower (11):
- BTD (biotinidase)
- CCDC81 (coiled-coil domain containing 81)
- CEP164 (centrosomal protein 164)
- DRD3 (dopamine receptor D3)
- EID1 (EP300 interacting inhibitor of differentiation 1)
- FGA (fibrinogen alpha chain)
- HSPG2 (heparan sulfate proteoglycan 2)
- NRP1 (neuropilin 1)
- PAPPA2 (pappalysin 2)
- PHC1 (polyhomeotic homolog 1)
- PPP1R17 (protein phosphatase 1 regulatory subunit 17)
